# CPC006 VCAP 24H-np-001236-40.0

Organism: Homo sapiens
Source: Enrichr library LINCS L1000 Chem Pert
Set type: genes differentially expressed after treatment with a drug or compound
Resource: https://clue.io/

Up-regulated or higher (57):
APOE ABI2 C6orf47 CBFA2T2 DLGAP1 XK CLPX CFAP45 ABL1 CIZ1 ETS2 CACYBP DNAJC9 HAVCR1 GCLC CDK2 IL16 TAPBPL DST P2RY13 BATF TENT4A MSH6 NOTCH1 EP400
ATN1 EPRS1 ITGBL1 DLGAP4 CLCN7 ARHGAP28 OSBPL7 MOG ADH5 CHRDL1 ZXDB ARID4B GPER1 BLTP1 KAT7 HOMER2 SFRP1 DNMT1 NAXD CYP2R1 DSG2 ARHGEF3 LRP3 GMNN KHDRBS3
AASS ATRX GNAT1 CA12 CLTA CRISP1 GHR

Down-regulated or lower (31):
KIF14 B3GAT3 ETNK1 ERG IPO7 ADCY2 CDC27 APOE OPLAH IL27RA TOR1A OLFML2B SEC22B GBA1LP WDR26 RETREG2 CMA1 AFF1 ACADL NMT1 BAHD1 KPLCE HLA-DQB1 ARHGAP25 UFM1
MRPL24 CASP10 SLC25A16 CIB2 BHMT2 RSRP1
